Organism: Homo sapiens
Source: Enrichr library LINCS L1000 Chem Pert
Set type: genes differentially expressed after treatment with a drug or compound
Resource: https://clue.io/

Up-regulated or higher (30):
- P2RY13 (purinergic receptor P2Y13)
- FN1 (fibronectin 1)
- ASF1A (anti-silencing function 1A histone chaperone)
- C6orf62 (chromosome 6 open reading frame 62)
- ITGA2 (integrin subunit alpha 2)
- IL6ST (interleukin 6 cytokine family signal transducer)
- DECR2 (2,4-dienoyl-CoA reductase 2)
- KRIT1 (KRIT1 ankyrin repeat containing)
- ABI2 (abl interactor 2)
- PHGDH (phosphoglycerate dehydrogenase)
- ATN1 (atrophin 1)
- FOXN1 (forkhead box N1)
- CA12 (carbonic anhydrase 12)
- CIAO3 (cytosolic iron-sulfur assembly component 3)
- NOTCH1 (notch receptor 1)
- LHCGR (luteinizing hormone/choriogonadotropin receptor)
- RIPOR1 (RHO family interacting cell polarization regulator 1)
- MOG (myelin oligodendrocyte glycoprotein)
- KCND2 (potassium voltage-gated channel subfamily D member 2)
- AICDA (activation induced cytidine deaminase)
- ASB4 (ankyrin repeat and SOCS box containing 4)
- CD84 (CD84 molecule)
- SLC11A2 (solute carrier family 11 member 2)
- ARHGAP12 (Rho GTPase activating protein 12)
- ITCH (itchy E3 ubiquitin protein ligase)
- EPS8L1 (EPS8 signaling adaptor L1)
- ATXN1 (ataxin 1)
- NUSAP1 (nucleolar and spindle associated protein 1)
- CAPN9 (calpain 9)
- PTK2B (protein tyrosine kinase 2 beta)

Down-regulated or lower (48):
BMP15, DR1, UBR5, FANCI, TCEA2, AURKA, PCM1, ARID3B, FEV, WASHC3, CA6, CYP2C9, CALM1, KLHL27, CAPZB, GARRE1, ITIH4, ATP2B1, DAPK3, DNAI1, RHOV, NPRL2, ELAVL1, HGFAC, GATA2,
ANKRD27, CAB39, PRR15L, APPBP2, JADE2, COG7, ADSL, TCERG1, FAM13A, TCP11L1, ADD3, HABP4, TERF2IP, KDR, EPB41L1, AFF1, HTR3A, NRAS, FKBP2, VAT1, IPPK, GRIK5, DAPK2

Set: CPC008 HT29 6H-BRD-K64058329-10.0
